Gene set: CPC006 HCC15 6H-trichostatin a-10.0
Species: Homo sapiens
Database: Enrichr library LINCS L1000 Chem Pert
Set type: genes differentially expressed after treatment with a drug or compound
Resource: https://clue.io/

Up-regulated or higher (132):
- ADAR (adenosine deaminase RNA specific)
- AHCYL2 (adenosylhomocysteinase like 2)
- AKR1C2 (aldo-keto reductase family 1 member C2)
- ALDH7A1 (aldehyde dehydrogenase 7 family member A1)
- ANGEL2 (angel homolog 2)
- ANK2 (ankyrin 2)
- ANKRA2 (ankyrin repeat family A member 2)
- APBA1 (amyloid beta precursor protein binding family A member 1)
- APBB2 (amyloid beta precursor protein binding family B member 2)
- APIP (APAF1 interacting protein)
- APMAP (adipocyte plasma membrane associated protein)
- APOE (apolipoprotein E)
- AQP4 (aquaporin 4)
- ARHGAP28 (Rho GTPase activating protein 28)
- ARIH1 (ariadne RBR E3 ubiquitin protein ligase 1)
- ARL2BP (ARF like GTPase 2 binding protein)
- ARL4C (ARF like GTPase 4C)
- ARL4D (ARF like GTPase 4D)
- ATXN2L (ataxin 2 like)
- AURKA (aurora kinase A)
- BAX (BCL2 associated X, apoptosis regulator)
- BMP10 (bone morphogenetic protein 10)
- BNIP3 (BCL2 interacting protein 3)
- BRIP1 (BRCA1 interacting DNA helicase 1)
- BSPRY (B-box and SPRY domain containing)
- C6orf120 (chromosome 6 open reading frame 120)
- CA12 (carbonic anhydrase 12)
- CA5BP1 (carbonic anhydrase 5B pseudogene 1)
- CBFA2T2 (CBFA2/RUNX1 partner transcriptional co-repressor 2)
- CCNA1 (cyclin A1)
- CCNA2 (cyclin A2)
- CDC14B (cell division cycle 14B)
- CDKN1C (cyclin dependent kinase inhibitor 1C)
- CDKN2A (cyclin dependent kinase inhibitor 2A)
- CEP68 (centrosomal protein 68)
- CHRDL1 (chordin like 1)
- CLCN7 (Cl-/H+ antiporter 7)
- CLDN15 (claudin 15)
- CLPX (caseinolytic mitochondrial matrix peptidase chaperone subunit X)
- CLU (clusterin)
- COCH (cochlin)
- COL18A1 (collagen type XVIII alpha 1 chain)
- COL4A3 (collagen type IV alpha 3 chain)
- COPS7B (COP9 signalosome subunit 7B)
- COPS8 (COP9 signalosome subunit 8)
- CRISP1 (cysteine rich secretory protein 1)
- CTBP2 (C-terminal binding protein 2)
- CTSS (cathepsin S)
- CYP2E1 (cytochrome P450 family 2 subfamily E member 1)
- CYP3A43 (cytochrome P450 family 3 subfamily A member 43)
- CYP51A1 (cytochrome P450 family 51 subfamily A member 1)
- DAPK1 (death associated protein kinase 1)
- DBH (dopamine beta-hydroxylase)
- DCTD (dCMP deaminase)
- DECR2 (2,4-dienoyl-CoA reductase 2)
- DICER1 (dicer 1, ribonuclease III)
- DMWD (DM1 locus, WD repeat containing)
- DNAH3 (dynein axonemal heavy chain 3)
- DNASE1L3 (deoxyribonuclease 1L3)
- DNMT3L (DNA methyltransferase 3 like)
- DRD1 (dopamine receptor D1)
- DSG2 (desmoglein 2)
- ENPP1 (ectonucleotide pyrophosphatase/phosphodiesterase 1)
- ENSA (endosulfine alpha)
- EPHA3 (EPH receptor A3)
- EPOR (erythropoietin receptor)
- ETV2 (ETS variant transcription factor 2)
- FAH (fumarylacetoacetate hydrolase)
- FBXO24 (F-box protein 24)
- FBXO9 (F-box protein 9)
- FERMT2 (FERM domain containing kindlin 2)
- FGF8 (fibroblast growth factor 8)
- FOXC2 (forkhead box C2)
- FRMPD1 (FERM and PDZ domain containing 1)
- FRS2 (fibroblast growth factor receptor substrate 2)
- GADD45A (growth arrest and DNA damage inducible alpha)
- GALR2 (galanin receptor 2)
- GJB3 (gap junction protein beta 3)
- GLO1 (glyoxalase I)
- GLRX (glutaredoxin)
- GOLGA1 (golgin A1)
- GRK6 (G protein-coupled receptor kinase 6)
- GTF2H3 (general transcription factor IIH subunit 3)
- GZMK (granzyme K)
- H2BC21 (H2B clustered histone 21)
- HERC6 (HECT and RLD domain containing E3 ubiquitin protein ligase family member 6)
- HLA-DRA (major histocompatibility complex, class II, DR alpha)
- HOMER3 (homer scaffold protein 3)
- IGHM (immunoglobulin heavy constant mu)
- ITGB4 (integrin subunit beta 4)
- ITIH3 (inter-alpha-trypsin inhibitor heavy chain 3)
- ITSN1 (intersectin 1)
- JAG2 (jagged canonical Notch ligand 2)
- JHY (junctional cadherin complex regulator)
- LHFPL6 (LHFPL tetraspan subfamily member 6)
- LIMCH1 (LIM and calponin homology domains 1)
- MAP3K4 (mitogen-activated protein kinase kinase kinase 4)
- MCOLN1 (mucolipin TRP cation channel 1)
- MELK (maternal embryonic leucine zipper kinase)
- MIA2 (MIA SH3 domain ER export factor 2)
- MPIG6B (megakaryocyte and platelet inhibitory receptor G6b)
- MSX1 (msh homeobox 1)
- NAXD (NAD(P)HX dehydratase)
- NEU2 (neuraminidase 2)
- NOTCH1 (notch receptor 1)
- NPR1 (natriuretic peptide receptor 1)
- NPY (neuropeptide Y)
- NR0B1 (nuclear receptor subfamily 0 group B member 1)
- NREP (neuronal regeneration related protein)
- NRIP2 (nuclear receptor interacting protein 2)
- NRIP3 (nuclear receptor interacting protein 3)
- NRSN2 (neurensin 2)
- OGFRL1 (opioid growth factor receptor like 1)
- PATJ (PATJ crumbs cell polarity complex component)
- POGLUT2 (protein O-glucosyltransferase 2)
- POU3F2 (POU class 3 homeobox 2)
- PRDX6 (peroxiredoxin 6)
- PROS1 (protein S)
- PRY (PTPN13 like Y-linked)
- PTBP2 (polypyrimidine tract binding protein 2)
- PTPRC (protein tyrosine phosphatase receptor type C)
- RELB (RELB proto-oncogene, NF-kB subunit)
- REX1BD (required for excision 1-B domain containing)
- TAF1D (TATA-box binding protein associated factor, RNA polymerase I subunit D)
- TAF7L (TATA-box binding protein associated factor 7 like)
- TCP11L1 (t-complex 11 like 1)
- TEDC2 (tubulin epsilon and delta complex 2)
- TRANK1 (tetratricopeptide repeat and ankyrin repeat containing 1)
- TRD (T cell receptor delta locus)
- TWF2 (twinfilin actin binding protein 2)
- VCAM1 (vascular cell adhesion molecule 1)
- ZNF586 (zinc finger protein 586)

Down-regulated or lower (110):
IFNGR1, HEG1, CADM4, JMJD6, AP1M2, BIN1, PRDX6, PRKAR1B, DDX46, CASKIN2, CGGBP1, ZNHIT3, MYO1F, ZNF79, AURKA, IL12A, MOG, DKK3, GHITM, NOC2L, CDC14A, ACVR1, BMP6, GGCX, ZNF783,
CAV2, ABHD2, ELAVL1, ADM, CCL18, CALY, OXA1L, ASMT, SH3BP5, BMP4, CALB2, APOBEC3G, NUSAP1, NALF2, USP14, AASDHPPT, ATP9A, CLN3, CD81, NPAS2, CDHR1, AMACR, ACO2, KRT16, CTRL,
FXYD7, RECK, APAF1, FZD1, ZNHIT6, TCERG1, ITGB6, ARHGAP25, CUL9, H3C8, COA1, P2RY13, CISD1, RFX5, BMP5, PDLIM2, ELAC1, APEH, COMT, BHLHE40, CACNA1I, AHSP, DNAI2, TCF12, RPAP1,
ACTR2, DAXX, LYRM1, BMP7, ZNHIT2, AKR1C1, DMAC2L, ASGR1, ACTR5, CDKN1C, GAPDH, GABRR2, CSPG5, KHDC4, IFNA2, ERLIN1, PCLAF, ERGIC3, NRP1, TUBB6, DDX28, METRN, ZNF787, PPP1R13B, DDX3X,
RPIA, EPO, EP300, ARID5B, TAF6, KCNA6, MAPKAPK2, ARHGEF17, BLK, ERAP1
